Organism: Homo sapiens
Source: Enrichr library LINCS L1000 Chem Pert
Set type: genes differentially expressed after treatment with a drug or compound
Resource: https://clue.io/

Up-regulated or higher (40):
- AASS (aminoadipate-semialdehyde synthase)
- ADAMTSL3 (ADAMTS like 3)
- ADH5 (alcohol dehydrogenase 5 (class III), chi polypeptide)
- ADM (adrenomedullin)
- ADSL (adenylosuccinate lyase)
- AKT1 (AKT serine/threonine kinase 1)
- AMDHD2 (amidohydrolase domain containing 2)
- ANKRD12 (ankyrin repeat domain 12)
- ANXA11 (annexin A11)
- APOE (apolipoprotein E)
- ASRGL1 (asparaginase and isoaspartyl peptidase 1)
- AVEN (apoptosis and caspase activation inhibitor)
- BAX (BCL2 associated X, apoptosis regulator)
- CD81 (CD81 molecule)
- CDKN2D (cyclin dependent kinase inhibitor 2D)
- COG7 (component of oligomeric golgi complex 7)
- CROCC (ciliary rootlet coiled-coil, rootletin)
- CRTC3 (CREB regulated transcription coactivator 3)
- CRY2 (cryptochrome circadian regulator 2)
- CRYZ (crystallin zeta)
- DMPK (DM1 protein kinase)
- ERLIN1 (ER lipid raft associated 1)
- FN1 (fibronectin 1)
- FTSJ1 (FtsJ RNA 2'-O-methyltransferase 1)
- GAA (alpha glucosidase)
- IL17RC (interleukin 17 receptor C)
- JPT2 (Jupiter microtubule associated homolog 2)
- KCNK5 (potassium two pore domain channel subfamily K member 5)
- KLHDC8A (kelch domain containing 8A)
- MPC2 (mitochondrial pyruvate carrier 2)
- NOTCH1 (notch receptor 1)
- PGM5 (phosphoglucomutase 5)
- PKP3 (plakophilin 3)
- PTK2B (protein tyrosine kinase 2 beta)
- RPAP1 (RNA polymerase II associated protein 1)
- SKIC2 (SKI2 subunit of superkiller complex)
- STX1A (syntaxin 1A)
- SYNGR3 (synaptogyrin 3)
- TADA3 (transcriptional adaptor 3)
- THRA (thyroid hormone receptor alpha)

Down-regulated or lower (8):
NFIB NR0B1 GGCX WNT7A TERF2IP WSB2 RASA1 DPT

Gene set: CPC008 VCAP 24H-thiophene-2-carboxylic acid benzothiazol-2-ylamide mls-0446110.0001-10.0
